Set: K562 AMISULPRIDE 10UM 24H
Species: Homo sapiens
Database: Enrichr library Sciplex Drug Perturbation Signatures 2025
Set type: genes differentially expressed after treatment with a drug or compound
Resource: https://jaspar.elixir.no/

Up-regulated or higher (499):
RAB31, RHPN2, DDX1, CEP350, DHRS3, RPS3, CD164, MMS19, PPP2R2A, MICAL3, POLK, NIPBL, ABCC4, NDUFV3, SPPL2A, DCAF16, PIP5K1A, CCNT2, YARS1, DNAJC9, BLTP2, OGA, SEC31A, SEC11A, TAPBP,
BICRAL, TCF7L2, RPS12, CDKAL1, EIF3A, NUP62, G3BP2, FAXDC2, NHSL3, SBNO1, PSMD2, PPP1R15B, CENPP, CPE, HERC4, MOB1B, ZZZ3, ZKSCAN1, RPL15, MTHFR, CPED1, TAF15, COPA, BCAS3, EYS,
AKAP1, RPL4, AIG1, SMAD5, NBAS, RBM39, ARID1B, RTL10, FBXO34, PDIA3, EPB41, CEP20, CARNMT1, PPM1H, MUSK, STAG2, ZNF100, ATP6AP1, SLC39A7, TRIM56, HBG1, CALR, LSM7, PCM1, PTBP2,
RELN, ZCCHC7, ZNF791, EXOC1, ICAM4, CES2, ANXA2, PRDX1, PTP4A2, CBFA2T3, CALU, PCED1B, PIEZO1, VPS13A, NUDCD3, DYM, MELK, ABCC1, CDC16, RANBP1, NUP107, ANK1, BOD1L1, RTN3, PSMB1,
ATP5F1E, ATG10, ASPM, PHTF2, ZNF124, NCAM2, PIP5K1C, TNFAIP8, ANAPC5, MYDGF, TRIM33, CDK19, P4HA1, SACK1H, SUPT16H, NCOA7, SLC9B1, RPS23, MARCHF6, GIGYF2, ACBD3, CWC27, DARS2, NEB, HNRNPD,
EPC1, RAD51B, ANKRD17, TRIM25, ATF7IP2, XIAP, KEAP1, RBL2, VAPA, DDX17, CXCL11, RNF216, RPL34, COX7A2, MSH3, CEP44, NCKAP1, RAPGEF1, ZNF652, BMPR1A, TRIR, SEPTIN9, DDX56, URGCP, PTPN11,
MSMO1, ZFAND6, RBMX, DDX46, VDAC2, TMEM131L, GBE1, DCP1A, RBM15, SLC25A21, ANK3, MANBA, TMED10, NVL, SLC35F5, PITX1, DNAJB6, DMWD, SLK, KDM2B, TBCE, TAC4, TYW1B, CLIP2, SLC9B2,
RPN1, MAP1B, DCAF7, COA1, SCFD2, GLYAT, ZGRF1, PTOV1, TAF12, RNF138, PCDHB16, MMADHC, KLHL20, BIRC6, MKNK2, PEX14, DERL1, PHF21A, RPL37, PPIG, SNRNP40, BICD1, AFG2A, CYFIP1, TNFRSF10B,
AFDN, CPQ, LRBA, EIF4B, NUCB2, DOCK8, TRAP1, SDAD1, SPCS3, MAFG, RACK1, NIBAN1, UCK2, SH3BGRL3, PSMD12, LRPPRC, SLC39A9, UBTF, ZFP36L2, ADAR, HS2ST1, MAPK1, RHBDD3, SMARCA5, ANAPC10,
PLD3, CTSD, WASL, USP32, POLR2L, BTBD7, ATF5, DDX52, DNAAF9, SHLD2, ANTXR2, SUGP2, LATS1, CS, PRKDC, ZDHHC6, PDIA6, BLVRB, SKIC3, CMIP, CD44, FKTN, RPL7, RPLP1, PTPRC,
KIF13A, REST, GDNF, CPNE7, ZRANB2, FBXL17, TUSC3, TXNIP, KIF20B, BNIP3L, CIZ1, MCM7, GYPB, STXBP5, CHML, ZNF804B, ELP4, LRRFIP1, COCH, PFN1, PHACTR2, USP21, RPS6, DSCAM, GNPDA1,
PPP2R5C, GSTP1, ATAD2, RARS1, HBG2, MED14, UBE3C, IGF2BP1, KDM3A, FYCO1, SDHC, TMEM248, AFF1, TNFRSF1B, CSDE1, RPLP2, TMSB4X, EIF3B, ST6GALNAC1, KAT6A, PDCD11, CPSF3, XPC, CHD4, FLNA,
JADE1, LSM2, ACSM3, SKP1, ATRX, RASGEF1B, PDCD4, NELFE, TMEM87A, MFN2, METTL16, VPS25, VKORC1L1, GOLGA2, XRN1, TMEM117, RABL6, FGF13, DPY19L1, TFPI, RREB1, FBXW7, CDC42BPA, NUP58, PKM,
ZNF800, AK3, NAAA, CLU, UBE2E3, RPS14, SMC1A, CNIH3, DGKH, SMIM44, STIM1, LRIF1, METAP1, GALNT5, URB1, PCLAF, TPD52L1, FKBP5, SNRPD2, GALK2, AGAP1, CENPF, XPO1, RPS8, PUS7,
CEPT1, MEIOB, MCTS1, TMCO1, DUSP16, CCDC125, RPL19, NUDT4, HSPA5, HIBADH, PPEF2, MLXIP, FNBP1, NCOR1, UBAP2, PLCB1, CEP250, RESF1, SLC25A37, RPL5, CMC4, ERMAP, SBF2, MAP3K20, MARCHF3,
TACC1, TXNDC12, ARL6IP1, SORCS1, ATP2B4, DDX39A, UIMC1, TET1, CRBN, ASIC4, RBFOX2, TMEM123, RABGAP1L, USP34, ATP2B1, PDZD8, H4C8, NMU, KIF2C, RPF2, GNAQ, YWHAH, TAOK1, FANCI, RPS27A,
BCLAF1, MBTD1, SLC1A5, AP3B1, EIF4ENIF1, RIPOR3, EHMT1, WWOX, USP33, MTMR3, FARSA, ALMS1, PMEPA1, EIF2B3, HECTD1, INIP, DNAJC2, GPBP1L1, FAM13A, RAPGEF2, CR1L, AKAP9, TMEM192, TPI1, N4BP2,
CSNK2A2, CEP104, MACO1, CMBL, PICALM, ACACA, ARL15, ERH, SLC9A8, PPP1R9B, ANP32A, RBM28, QPRT, CC2D1A, GPAT3, XPO7, FXYD5, IGF2R, HNRNPUL1, NCOA1, CBFA2T2, HECW2, ST3GAL2, UQCRH, PRPF38B,
PRR11, FRYL, SCAF8, SRRM2, COLGALT2, SH2D3A, SFTPA2, BLTP1, PABPC1, TUBGCP2, MBNL1, SLC11A2, ACER3, FTH1, ESYT1, VIM, RNF149, TUBB, YTHDF3, LOC112694756, CANX, MACROH2A1, NRDC, ORAI2, VPS13D,
NAA15, XKR3, MYO16, WDR82, RPS15, CUL1, DMXL1, NEK1, DIAPH3, SUPT20H, STAT5B, ERBB4, ACSL3, CHLSN, OS9, P2RX1, EIF4EBP2, CLCN3, NCAPD2, BMP2K, MSI2, R3HDM2, ZFR, PGK1

Down-regulated or lower (500):
FBXL2 STIP1 NALF1 CALN1 YIPF4 DDHD1 ZHX3 ELOF1 FLNB SIK3 TMEM161A RPRD1A LRRC40 POLR1B PITRM1 DNAJC5 ZFYVE16 KMT2C CFAP161 CLTC WDR43 TAOK3 OSBPL3 CHKA LIN28B
CBL MAP3K7 MYO1D CDK13 STAT5A TOR1AIP2 RBM19 MTDH UNC13D ATAD3A EYA3 APBB2 ADGRE2 TMC6 ST6GAL1 NSRP1 CHST11 GPATCH8 SLC39A11 HIP1 ABL2 TMEM41B MYO19 ADAT2 DESI2
CHD7 NUP43 FAM117B IGF2BP2 RHBDD2 CPEB4 ENPP3 KDELR2 TMCC1 EPC2 RUNX1 POM121C EGFL7 MEIS2 POLA1 HIRA UBE2O CMSS1 ACAP2 NUSAP1 ZNF609 LRRC8B XRCC6 ACSS2 SH2B3
TRPM7 FBXL13 NUP210 ZNF611 TRIM11 TMEM161B PPIL2 KANSL1 MBOAT2 HPCAL1 DDX54 DPP8 ATP11A NPEPPS SINHCAF TNRC6B UBAP2L BLTP3A DCAF10 ARHGAP6 NMT1 FBXO42 PNPT1 SLC16A1 LSG1
YWHAQ MECP2 MAVS BRCA1 TUBB6 RMDN3 UPF3B NMT2 NDC1 IPO7 NACC1 ZC3HAV1 DR1 KDM3B RAB27A TRAPPC8 CNOT6L SF3A3 TOP6BL PIAS2 RAB7A BAZ1A SARAF ELOC TBC1D15
AMOTL1 MRPS16 MAPK8 PPM1E RAB3GAP2 ORC5 UBR3 RPS24 DNA2 SMYD3 PRCC SYAP1 RAP1B ARF4 TOM1L1 GPC5 VAPB KIF24 HUWE1 SND1 HSP90B1 NFAT5 FBXO11 UBE3D SSBP2
MAML2 ARFGEF1 ERCC8 PTPN12 CLIC4 HSP90AA1 NR3C1 DENND1A KEL ECD SOX6 KDM2A PIGG WDR26 VMP1 PPP6R2 KCTD11 PIAS1 NCOA2 PTPRB ELF2 SCARB1 R3HDM1 MRRF JMJD1C
PDE4A CLEC16A SRBD1 PTGES3 SLMAP DAND5 ZNF562 VPS8 ADTRP IGF2BP3 UBE2D2 MBD4 ADGRV1 SYMPK ASF1B SPAG9 EIF3I NSMCE2 MAST4 CEP170 FUS AGPAT4 CIAPIN1 FOXK2 SUMF2
BRWD1 XPR1 TRA2A GAK PRKCA NCBP1 APPBP2 RHOT1 SIPA1L1 MTF2 PNKD PPP2R5E ILRUN MICU2 VOPP1 NDFIP1 MARCHF8 KPNA6 RAB6A SMCHD1 HIBCH MDN1 SLC38A1 WWP2 BMS1
CNOT1 ENSA BRI3BP ACSL4 NR6A1 ALG8 DDI2 TRAF3 LRP10 SLC6A6 GOPC ST3GAL3 TTC17 FOXN2 AVL9 MYO9B ATP13A3 PCNT RNF213 TTC7B ZFAND3 MACF1 RIC8B LRP12 MCAM
NAA25 GOLGB1 ARPC2 TRPC4AP PTPN7 DENND4A XPO5 ZNF621 GIPC1 USP6NL DIP2B FDPS KARS1 MINDY2 FNDC3B MKLN1 IDI1 ENO1 C2CD2 TPGS2 AMBRA1 TXNRD1 CPSF1 PPP1R12A PRKD3
CNOT10 METTL5 PTK2B SNX9 WNK1 ELOVL6 LUC7L3 RPL30 CCDC88A NUP205 HNRNPM ZFPM2 CCM2 CD2AP SPRED1 PDPK1 NEDD4L ZBTB11 MAP4K4 NAMPT CFAP20DC BLTP3B CTDSPL2 SNX2 RPRD2
MAPRE2 MTREX ASPH RSRC1 OAZ1 CLASP2 PCMTD1 SENP7 REV1 DENR DENND4C RASSF3 RNASE1 KCMF1 RPS6KA3 MRPS34 VWA8 MAPK14 CCDC66 KTN1 PIK3CA TTC28 HMMR DIP2A SMARCC1
ACTR3 TPST2 ABCB8 NCAPD3 MAPK8IP3 SSH2 WDR44 HNRNPF PRKAA1 ST8SIA6 NBEAL1 PIBF1 LARP1 PFKP DSTYK KRT8 SLC31A1 ANKRD11 DDB1 KMT5B CDC27 PCDH9 SRPK1 UPF3A CEP152
ACOT7 BACH2 AGO3 P4HB PHACTR4 UBR2 FOXJ3 ELL2 TFDP2 DDX6 N4BP2L2 RSRC2 DNAJC1 MED12 DAPK1 RNF24 VPS72 TIMP1 POTEF UBR5 ADPGK RLF LPCAT3 NAV1 DHDDS
GRIN2D PTBP3 TUBA1C STARD8 SLC3A2 RCOR1 MBOAT7 YES1 ARHGAP17 TFRC HSPD1 UBE2R2 PLEKHA5 RERE GDA BLM DIAPH1 UBE2H ABCA7 FBXO22 HYCC1 DDX42 GFOD1 GAB2 ATP2A2
UBN2 PDE7A ZMYND8 SDCCAG8 GNPAT RANBP10 PI4KA RNF41 VCL WDR70 QKI EEFSEC ARHGAP18 DCAF5 EEF1B2 MEF2C PRKAR1B PRKCB EIF3H NUP62CL MRE11 SUSD1 RFWD3 USP48 MED13
KHDC4 CHD8 TPX2 ELAPOR2 MED15 TNIK TJP2 SLC2A3 CHORDC1 UBA2 PRRC2C CTBP2 MAP3K3 ARHGAP21 LYN MYB ZNF518A PDS5A ANKLE2 NEMP1 SPPL3 CASK ACBD6 POLE2 NASP
ARHGEF2 SRPK2 SMC4 RMND1 EXOC4 ITFG1 RFX2 PARK7 MRTFA NEK7 NFE2L2 ASXL1 SLC9A1 RPN2 PTGES2 GFPT1 INPP5B NT5C3A RHEB ECPAS CAPN2 TLN1 NF1 MAP4 POLA2
PIK3CB DOCK9 GORASP2 ZNF148 CCDC174 CEP85L CPPED1 KLHDC10 SPRED2 SQLE GGNBP2 BAZ1B LMBR1 CDK6 COMT EMP3 GMPR GATAD2B METTL6 BRAF ATAD2B PPP1R21 GON4L PSMA3 ATG7
